# LJP006 HS578T 24H-AZD-7762-0.04

Organism: Homo sapiens
Source: Enrichr library LINCS L1000 Chem Pert
Set type: genes differentially expressed after treatment with a drug or compound
Resource: https://clue.io/

Up-regulated or higher (61):
- ADH1B (alcohol dehydrogenase 1B (class I), beta polypeptide)
- ALDH3B2 (aldehyde dehydrogenase 3 family member B2)
- ASS1 (argininosuccinate synthase 1)
- ATF3 (activating transcription factor 3)
- C1S (complement C1s)
- C3 (complement C3)
- C7 (complement C7)
- CA2 (carbonic anhydrase 2)
- CD163 (CD163 molecule)
- CD36 (CD36 molecule (CD36 blood group))
- CD52 (CD52 molecule)
- CD9 (CD9 molecule)
- CFD (complement factor D)
- CHI3L1 (chitinase 3 like 1)
- CILP (cartilage intermediate layer protein)
- CLCA1 (chloride channel accessory 1)
- CRABP2 (cellular retinoic acid binding protein 2)
- CXCL10 (C-X-C motif chemokine ligand 10)
- CXCL14 (C-X-C motif chemokine ligand 14)
- DCN (decorin)
- DNAJB1 (DnaJ heat shock protein family (Hsp40) member B1)
- DUSP2 (dual specificity phosphatase 2)
- EGR1 (early growth response 1)
- FABP4 (fatty acid binding protein 4)
- FAS (Fas cell surface death receptor)
- FASTKD5 (FASTK mitochondrial RNA regulator 5)
- GALNT6 (polypeptide N-acetylgalactosaminyltransferase 6)
- GNAI1 (G protein subunit alpha i1)
- GPX3 (glutathione peroxidase 3)
- H1-2 (H1.2 linker histone, cluster member)
- H2BC12 (H2B clustered histone 12)
- H2BC12L (H2B clustered histone 12 like)
- H2BC5 (H2B clustered histone 5)
- HSPA2 (heat shock protein family A (Hsp70) member 2)
- IFIT1 (interferon induced protein with tetratricopeptide repeats 1)
- IKBKE (inhibitor of nuclear factor kappa B kinase subunit epsilon)
- ISG15 (ISG15 ubiquitin like modifier)
- KIF20A (kinesin family member 20A)
- KRT23 (keratin 23)
- LUM (lumican)
- LXN (latexin)
- MAN1A1 (mannosidase alpha class 1A member 1)
- MAP3K5 (mitogen-activated protein kinase kinase kinase 5)
- MIR22HG (MIR22 host gene)
- NR4A2 (nuclear receptor subfamily 4 group A member 2)
- PLA2G2A (phospholipase A2 group IIA)
- PMAIP1 (phorbol-12-myristate-13-acetate-induced protein 1)
- RARRES1 (retinoic acid receptor responder 1)
- RARRES2 (retinoic acid receptor responder 2)
- RGCC (regulator of cell cycle)
- SGK1 (serum/glucocorticoid regulated kinase 1)
- SLC39A8 (solute carrier family 39 member 8)
- SOD2 (superoxide dismutase 2)
- SST (somatostatin)
- SVEP1 (sushi, von Willebrand factor type A, EGF and pentraxin domain containing 1)
- TDO2 (tryptophan 2,3-dioxygenase)
- TOB1 (transducer of ERBB2, 1)
- TSPAN12 (tetraspanin 12)
- UGT2B28 (UDP glucuronosyltransferase family 2 member B28)
- VDR (vitamin D receptor)
- WFDC2 (WAP four-disulfide core domain 2)

Down-regulated or lower (49):
- ABAT (4-aminobutyrate aminotransferase)
- FBN2 (fibrillin 2)
- APOA2 (apolipoprotein A2)
- G6PD (glucose-6-phosphate dehydrogenase)
- WNT5A (Wnt family member 5A)
- MTCL1 (microtubule crosslinking factor 1)
- DTL (denticleless E3 ubiquitin protein ligase adapter)
- MAMLD1 (mastermind like domain containing 1)
- LAMA3 (laminin subunit alpha 3)
- FLRT3 (fibronectin leucine rich transmembrane protein 3)
- UGDH (UDP-glucose 6-dehydrogenase)
- PIK3R1 (phosphoinositide-3-kinase regulatory subunit 1)
- TM4SF1 (transmembrane 4 L six family member 1)
- POLE2 (DNA polymerase epsilon 2, accessory subunit)
- MYO10 (myosin X)
- MCM6 (minichromosome maintenance complex component 6)
- RANGRF (RAN guanine nucleotide release factor)
- DDX10 (DEAD-box helicase 10)
- ID1 (inhibitor of DNA binding 1)
- S100A8 (S100 calcium binding protein A8)
- ANXA3 (annexin A3)
- RTN1 (reticulon 1)
- S100A9 (S100 calcium binding protein A9)
- MATN2 (matrilin 2)
- FGG (fibrinogen gamma chain)
- TUBB (tubulin beta class I)
- PPBP (pro-platelet basic protein)
- SDC1 (syndecan 1)
- TKT (transketolase)
- NRG1 (neuregulin 1)
- LRIG1 (leucine rich repeats and immunoglobulin like domains 1)
- COL4A5 (collagen type IV alpha 5 chain)
- NRP1 (neuropilin 1)
- MAP1B (microtubule associated protein 1B)
- NQO1 (NAD(P)H quinone dehydrogenase 1)
- ARL4C (ARF like GTPase 4C)
- ATP2B4 (ATPase plasma membrane Ca2+ transporting 4)
- CD24 (CD24 molecule)
- LEF1 (lymphoid enhancer binding factor 1)
- AKR1C3 (aldo-keto reductase family 1 member C3)
- SPP1 (secreted phosphoprotein 1)
- ADRB2 (adrenoceptor beta 2)
- COL18A1 (collagen type XVIII alpha 1 chain)
- LYZ (lysozyme)
- PACSIN3 (protein kinase C and casein kinase substrate in neurons 3)
- SVIL (supervillin)
- ALDH1A1 (aldehyde dehydrogenase 1 family member A1)
- REEP1 (receptor accessory protein 1)
- MCM2 (minichromosome maintenance complex component 2)
